Organism: Homo sapiens
Source: Harmonizome dataset Carcinogenome Chemical Perturbation Carcinogenicity Signatures
Set type: small molecule perturbation
Association: gene-small molecule perturbation associations by differential expression of gene following small molecule perturbation
Measurement: gene expression by L1000 assay

Increased expression (33):
- NR1H2 (nuclear receptor subfamily 1 group H member 2)
- MAMLD1 (mastermind like domain containing 1)
- ABHD6 (abhydrolase domain containing 6, acylglycerol lipase)
- CASP2 (caspase 2)
- INTS3 (integrator complex subunit 3)
- TATDN2 (TatD DNase domain containing 2)
- SFTPB (surfactant protein B)
- PRKCH (protein kinase C eta)
- CBR3 (carbonyl reductase 3)
- PNKP (polynucleotide kinase 3'-phosphatase)
- IKBKE (inhibitor of nuclear factor kappa B kinase subunit epsilon)
- NUDT9 (nudix hydrolase 9)
- SIRT3 (sirtuin 3)
- LPAR2 (lysophosphatidic acid receptor 2)
- HEYL (hes related family bHLH transcription factor with YRPW motif like)
- EEF1AKMT4-ECE2 (EEF1AKMT4-ECE2 readthrough)
- EYA3 (EYA transcriptional coactivator and phosphatase 3)
- SMAD9 (SMAD family member 9)
- POLD1 (DNA polymerase delta 1, catalytic subunit)
- MTA2 (metastasis associated 1 family member 2)
- ICAM1 (intercellular adhesion molecule 1)
- STX1A (syntaxin 1A)
- VGLL4 (vestigial like family member 4)
- POMC (proopiomelanocortin)
- NSDHL (NAD(P) dependent 3-beta-hydroxysteroid dehydrogenase NSDHL)
- CALCB (calcitonin related polypeptide beta)
- CCNF (cyclin F)
- DBF4B (DBF4B-CDC7 kinase regulatory subunit)
- ZNF816 (zinc finger protein 816)
- KCNAB3 (potassium voltage-gated channel subfamily A regulatory beta subunit 3)
- DDX51 (DEAD-box helicase 51)
- TESK1 (testis associated actin remodelling kinase 1)
- NFKBIE (NFKB inhibitor epsilon)

Decreased expression (19):
IARS2, LDHD, PPP2R5E, PCNA, PSMD10, CNDP2, GNAS, FBXL12, LOC124907782, REEP5, HERPUD1, RNF167, ZMIZ1, SLC20A1, SLC7A5, CDC25B, SUPV3L1, CCNB2, FIS1

Set: CRCGN014_HEPG2_24H:B15
4,4'-oxydianiline 40.4 um perturbation at 24 h in HEPG2 (Carcinogenome)
